Gene list: Genes Changed In Pons Of YAC15Q Tg(hATXN3) Mice GSE117605
Species: Homo sapiens
Database: Enrichr library HDSigDB Human 2021
Study: GSE117605
Set type: gene signatures collected for Huntington's disease research
Resource: https://www.hdinhd.org/

Genes (1544):
FYB2 SLC2A9 AGPAT2 G6PC3 PCDHGA6 UIMC1 SELPLG ENPP2 PAIP2 KRT28 MTERF1 STK32A IMP3 MORN2 UBC RPL14 ETHE1 ARPP21 KIAA1210 ZNF418 ARHGAP6 GPRIN3 MGMT RAD9B HP
CEP290 NCOR2 PDZD9 UQCRQ ZNF280D SOCS7 PSMG4 LRRC39 CXCR2 CNOT3 GSDMA MYBPC1 VPS25 NTSR1 CEACAM7 NCAM1 COMMD3-BMI1 MAGEB16 SVEP1 SEMA6A PCBP3 GNAS H2BC8 NCF1B GAL3ST1
R3HDM1 TAF9 SAXO4 SLAMF7 TFG RASGEF1B CCDC18 NTF4 SNAP91 FDX2 PPA2 TRIM40 RAPSN TPM2 MPP4 SDCBP2 SUDS3 IL18 CALD1 PCDHGB8P CRIPT B3GNT5 HHIPL1 YIF1B STX19
ZNF488 IFT43 RBM14-RBM4 CISD3 RTP3 OPTC ZNF292 NDNF TLCD3A SELENOF ASAP2 NRG3 TAOK1 PTN RRAS COPS9 RRBP1 CDCA4 DALRD3 MMACHC SLC5A4 FCER1G EFCAB5 FILIP1L WNT3
CXCR1 TIMM8B CEP162 PCSK1N LST1 RNF111 FUS IL36G RAB27A POU6F2 ALAS2 S100A11 CFAP46 GINS2 BMI1 DDTL SMAD4 TMEM150A HECW1 EMX1 DYNLRB1 CFAP126 PRICKLE4 PLIN4 FEM1A
TMEM108 BMPR2 GRPR SOX18 CCL13 CCDC59 PPARGC1B GNAI1 MTX1 H3C15 CEP85L RBM4 TCEAL1 IL2RG CRB3 INSL5 GABRB1 NF1 TRMT1L RPUSD1 UBXN11 NDUFV3 MT2A ZNF99 SEPTIN2
RTL8B RFX7 AGBL1 GFY GJB2 C1QL1 PRELID1 EFS CLDN8 YAP1 TJP3 TBCK ZCRB1 SLC27A6 KCNN2 CSMD3 OPRD1 ANKIB1 SLITRK3 RBM14 NABP2 SCN2B SACK1D ZDHHC21 PSMG2
SPTA1 MYH7 CARTPT VPS37A RNF180 ZNF726 GATAD2B DUSP10 FAM178B NBEAL1 COQ4 NAALADL2 QKI CD180 ACTA2 SRPX GIN1 ADH1C RPL10A UBE2E1 DCC ZFP2 DNAJC24 NDUFAF2 RBM12B
CBLL2 UQCR10 FAR2 FAT4 PTGFRN TGIF2 TNS2 MGP PLD6 CFAP69 ANKDD1B ANTKMT WDR44 CACNG3 PCDH11Y UXT OLIG2 STRN3 NXT1 HSD3B1 ADH1A APEX2 REV1 H2BC6 MPC2
KLC3 VSTM4 RIMS2 CD248 FN1 RAPH1 PP2D1 ADH1B PCDHA6 ZNF716 PDE6A PDE8A KCNJ16 GFRA2 NDUFAF3 KCNH7 H2BC7 TEX47 CAPZB SMAP1 IDH3G CNKSR2 ZNF711 ANKRD34C GSTP1
BRCA2 MEGF11 CA7 ZNF608 CALCA H2BC11 OMD PALM2AKAP2 DCDC2C RTCA NASP CBX7 SPRY4 ASXL3 SIGLEC6 SNX11 RPS19BP1 ZNF746 SRM NFAT5 ZBED6 GLI3 BEX2 BLOC1S4 NDUFC1
EZHIP IQCJ PTPN22 BTLA H2BC5 NID2 TP53BP2 MORN5 LIN28A CORO1B EPHX4 EXPH5 SSTR1 MUCL3 PHF6 PABPC1L BRWD3 GSTM2 ALG3 RALGAPA1 CCL8 HCFC1R1 TDRD9 MRPL30 FAM107A
KHDRBS3 IGFBP7 LY6G6E MYOD1 PCBD2 TOMM6 HINT1 RAB4A DST PILRB PSG4 USH2A PPDPF TRIOBP DYNLL2 GPR171 ALG11 SLC7A15P ZNRF3 PBDC1 NRG1 APC IRF6 KLF2 RPLP2
PCM1 GCM1 MS4A6A HIF1A SI CIRBP ZNF595 MMP13 ORMDL2 DMRTC1B LSM7 SLC5A12 STARD6 SAP25 PTPRQ ARGLU1 MRTFB RAB20 QSER1 MED26 SH3BGRL3 ZFHX4 RPL31 HIF3A ELOB
HS3ST3B1 GTF3A ABI3BP NPAT SPATA31F2P SEC14L4 RUNX1T1 CD24 IQCK CBLN3 MYH11 GYPA MAMLD1 BRI3 NDST4 SLC13A5 FIS1 CORIN CPOX SFR1 SULT1A3 SIGLECL1 HOXB6 MMRN1 SHANK2
RBM46 PCDHB7 MAP1B RAD52 LRRC75A PSMA2 PIBF1 COX20 EFNA2 BASP1 XKR4 FAM221B MRPS24 CYSTM1 CDKAL1 CREG1 RARRES2 CEP20 GAB3 COCH IFITM1 DNM2 TTC9B LETM2 PCLAF
KRT77 POU3F2 TEKT4 SASS6 SULT1A4 GCNT7 ADGRL4 SLC29A3 POU5F1B ZNF382 HYDIN TNFSF9 CLEC2L NDUFA12 DPF1 SMC3 NT5DC2 GPC6 POGZ CCDC146 REEP6 MBD5 CALB1 HSD3B2 SMIM29
EBF1 CCDC28B CMTM7 NSMCE4A GPR183 ANKRD12 GLI2 MAST4 GNAI2 CRYAB MMAA CYB5D1 CRYBA2 ZDHHC22 PTRHD1 MT1X EVA1B ATF2 TREX1 ALKBH6 ZBTB20 TEDDM1 FTH1 TAGLN2 CPA6
ATP5PD ENDOG POLR2C IGFLR1 CCL11 SLC45A3 FAS VKORC1 TRPC6 EEF1AKMT1 RUNX2 ZNF407 HGS HIPK2 PLA2G5 GOLGB1 SCAND1 GNG5B VMAC SRPRA CNTN5 ACE SRSF5 CYP24A1 PROSER3
PCDHGB1 NLGN1 IRF9 ERC2 GRIN2A PTPRD LIX1L CSNK2A2IP DIABLO CCDC171 CYBB KRTCAP2 FOXF2 ZNF90 FAM186A DKK1 CALR4P CFP ZMIZ1 ERC1 HMGA1 TBC1D19 APOO H1-3 OPRM1
H2AC18 SYCP2 POLR2A EP300 LTBP2 IL2 PLAGL1 PCDH11X IFT20 FAM20A FMC1-LUC7L2 QTRT2 CCDC169 NIPBL MT-ND6 CD72 CHN2 FER ZNF208 TSR3 CKAP2L VEGFB PAX8 SRGAP1 ZSCAN2
PDE6H ONECUT2 PLEC SELP MCC YLPM1 FCRL6 NAALAD2 STAG1 UPF3B MORC2 OR52W1 METTL21C FLI1 POU3F4 METTL21EP TAS1R3 SH2D3C MARK2 CCDC182 ZKSCAN1 OR10H1 RPL28 CEACAM21 GYPE
SATB2 METTL27 ELP3 ZFR KCNG1 CRLS1 GYPB H3C13 AJAP1 NEUROD1 SLC38A6 ZNF865 ACOT13 MAML2 XKR6 CRB2 CCNB1 WDCP DOK1 PCDHB12 CLTC TRA2A PCDHB8 SLAIN1 SMPX
CLDN4 EDA2R DUOXA1 EIF4EBP2 BOLA3 FZD4 FGD4 TRIM71 FXYD7 FASLG RPL32 PURG CEP295NL RPL19 PRDM8 CHRNB1 GAL ANKRD29 RPL18A PNPLA2 MKI67 ANO3 PRL GPR88 ARID2
TM6SF2 EXOC6 GPX3 NDUFS8 OPN4 XKRX TCP11L1 SPACA6 KLHL3 BAZ1A FBRSL1 FAT3 BEX1 RARA SEC24A CRAMP1 TANC2 CCDC3 CD79A CLOCK IFITM3 LRRC19 RASL10A RAB5IF RPL36
ERFE LRRC18 COMTD1 GSTM5 CES2 PACC1 WASL NCF1 KMT2E SLC4A2 HIVEP3 B9D2 SEPTIN10 PCLO DHTKD1 LTBP1 ZGPAT BBLN USP50 KLHL10 GPR151 CCDC66 BICRA C2CD4D CACNA1F
ID1 ARFGEF3 ZFAND5 POM121C COL18A1 IL20RB HTR2A VAX2 MT-CO2 IFITM2 SLC37A2 SHISAL2B MICAL2 PSG3 KCNA2 TMSB10 ATG10 DDX3X WBP1 SULT1A1 GPR82 IL18BP ANKRD17 RGCC CBLL1
TOX2 SCML2 OLFM1 MMP12 NUFIP2 HYKK COX7B LPP IER5L PRR36 RGS9BP GPR15 PRXL2A PRKDC H2AC4 LRTM1 MTA1 RPS20 COL9A3 CUZD1 HPR H2AC19 NEFH ARHGAP21 LRRC17
GALNT10 RPS5 RPL4 H2BC4 CCDC121 HPCAL1 INO80D DDT GIGYF2 RPP40 COL8A2 VAT1 LRBA ZNF644 KLF12 TRMT112 PLAC9 RP9 CSMD1 CD300LD CNPY1 DCST1 TP63 SAG TMPRSS15
DERL3 NOP10 PCDHGA7 TACR1 NT5C MRPS6 PPP1R3B LBHD1 NRXN3 CDH12 DCDC2B CCR10 ZFAND6 PPP1R17 GCHFR FMC1 ZNF136 H3C14 MT-ND5 CREBBP TGFA SLC35B1 RPP21 DMRT3 DLX3
TNFSF13 LCMT2 DOK2 XPA PPIC APPL2 PLEKHN1 LAMA4 IFT70A DR1 RBM38 MYLK4 KHNYN IL12A ABRA CENPF CREB5 PENK ZNF398 PSG9 SNED1 TASL RTL8A GLRX5 CCDC183
ZNF800 THEMIS ATG12 HS3ST3A1 SCMH1 CCND3 CEACAM6 CHD7 TRNP1 NDUFA6 CD209 ELAVL4 INKA1 FAM193A GUCY1A2 DIAPH3 PCDHA7 TNS4 TENT2 NAA38 BMP7 SHANK1 ZNF490 FSTL4 PRDM9
RNASE1 HOXB7 LEO1 KANSL1L ZNF600 SLC6A20 UBALD1 RERE NAT8 FAM227B SDF2L1 SEC24B GLT1D1 H2AC8 GAS1 KCNIP3 E2F2 CARMIL1 DAP WDR89 COX6C SP110 NRK GLCCI1 CHGA
HACD1 CDK6 POLQ KTN1 COX7A2 SHC3 ASIC3 STAC3 REV3L CISD1 CEMIP FOXJ3 NFKBIB DCTD NRXN1 CMTM5 DDI1 LYRM1 SPEF2 HBA1 MED29 NSG2 YBX3 NFKBID FOXD1
TMA7B PLEKHA5 HUS1B NTM ZNF483 MRPS15 PYHIN1 DPAGT1 FUT9 POLR2I CTNNA3 S100A8 GALNTL6 CLEC18C PCDHB11 NEXN BGN UBA1 VGLL4 AQP1 MT-ND4L FBXL22 ORC6 TNFSF18 CENPX
CEBPD PRDM7 AKIRIN2 MALL PPIL6 DGKH NMRK1 ZNF609 SFRP5 DDX21 PABPC5 MFAP4 HSPB7 FAM177A1 USP2 ZNF580 WIPF3 C5AR1 SCAMP3 ZNF784 GNG5 PLA2R1 BSN CNOT4 EXOC4
CHERP SELENOM CD33 BCL2L14 MARCHF11 IL17RD DLX6 SLCO1B1 NFIX LAMTOR5 HMX2 SLURP1 GABRA6 THAP7 KCNH5 TIMM10 UPF2 SLCO6A1 CNTN4 HRCT1 AKAP5 P4HA3 PDIA4 NCOA6 SSC5D
FAU TMEM160 CFAP144 CORO6 SERF1A GPX6 DMRTC1 MTRFR LRRC7 YPEL3 PNO1 METTL23 BNC2 ZFHX3 CFAP45 CDH15 SNAPC3 ZNF728 UQCRB TMEM74 MUSTN1 EMCN ZNF280C ELOF1 HDAC9
SYNE1 GRIK2 POP7 RTRAF PHACTR4 H2BC13 IFT70B ELK4 ZNF117 ZFP36L2 HSPA1L ITPRIPL1 ONECUT3 NAB1 YKT6 QRICH1 FBRS STK3 CFAP47 LSM2 ANXA3 CHCHD10 AQP6 MAN1B1 ASH1L
RIF1 PRDM5 ZNF880 CBR1 NETO2 MRPS2 MYBPC3 CRIP3 CARD11 GAMT GLIS3 TRPV3 BCL2L15 FBXO4 H2AC20 MNDA TRIR NAV2 KLK8 ZNF362 ARHGEF18 NXPE2 RGS1 SHQ1 SLC13A1
RINL SERF1B CCSER1 NPY TMA7 SLC26A3 APRT UBE3D RPL27 PIK3C2A ZNF718 FOXO4 UBN2 GAS2L3 NDUFS7 FXYD5 ZIC5 ZBTB8B CSNK2B ONECUT1 TFAP2A BHLHA15 NDUFB8 TZMP1 FOXC1
ZNF91 TMPRSS4 SPATA31F1 ZNF493 GPR75 LRCH3 ECHDC2 PDCD5 GDF10 PRR15L NCF1C TH ARID5B HCN1 PWP2 CEACAM5 TMED3 ARID1A DGKA AXIN2 ZMAT1 DNAH11 ATP5MK SYNE2 FAM120C
GOLM2 TM4SF20 SLC60A2 AMD1 GNAZ BAZ2B CRAT GABRR2 EDF1 ASCC3 PTCHD4 DNAJC4 CAPS2 SP2 NPY5R TM2D1 GRIN2B PCDHB5 SLCO1B3 CATSPERZ ZNF732 SERPINA10 NCOR1 PAPOLA CTXN3
CCER2 PCDHA8 ISCU TMEM82 EPSTI1 ATP11C ANXA11 MUC6 MS4A6E FGF10 COL28A1 EIF5B MFAP3 UBB DZIP1 MFSD2A MRPL54 EVI2B LENG9 AKAP9 HSD17B2 CBFA2T3 AANAT GPR87 TXLNG
SH3RF3 IFITM10 PSG6 CEP112 SBK3 ATXN2 ZNF333 GPR162 TAS2R4 RWDD1 ZNF750 PDAP1 SERPINA7 ATAD2 PIK3R5 MT-CYB COX8A HSPB1 LCA5L PDE6G IFT25 GRK1 MYL9 EPAS1 FZD3
HPS6 GPATCH4 RANBP9 AFF2 PROSER1 RCCD1 USF3 ERCC1 SETD2 CCK DMXL2 DDX3Y ACD ZBTB6 WFDC1 DTNB PCDHB4 THOC7 CCDC15 COMMD4 LRRC36 SRGN SFT2D2 SPDYA LRRIQ1
PCGF1 PPIE HTR2B PSMC4 MCMBP TENM4 CMYA5 MED21 GABRG3 ANGPTL3 GFRA4 JPH2 RBM33 LXN LNPEP RACK1 TAC3 ADCY6 TET2 NDUFAB1 SF3B5 GNG3 ZNF652 CABYR DPCD
VPS13B CRYAA SNCG CAVIN4 VEZF1 SST WNT3A ZFP37 CMAHP NDST3 JMJD1C RPS27L ATN1 CHIC1 FHL2 SCG5 OR10H5 SNX3 BAMBI DCAKD POM121B CLEC18A HYPK TRPM6 CDKL5
RPL37 GP1BB CEP350 CARD19 TMEM60 ADAMTS6 AIG1 RAB5A SYN3 COX7A2P2 PYY DMD CD300LF HSD11B2 DPYSL2 UBA52 PSG1 PDE5A FBXO17 GNG13 NUP98 MS4A4E TG LCP2 PCDHB13
ABCA4 RP1L1 SMARCA1 FAM89B RPL27A PCDHA9 GULOP ATAT1 RBIS ADNP TMEM150B SERTM2 RPGRIP1 OVOL1 CEACAM1 GPR139 ITM2B DPM3 MALSU1 PPP1R3E HELZ MEIOSIN CENATAC FAT2 HNF1B
WDR6 RPL17 C8G SLCO1B7 UBE2I ZNF804A SNTG1 SIGLEC1 DHRS3 RPL21 CAAP1 ARG2 GPR4 XPNPEP2 ZDHHC14 MROH7 SPINT2 EPB41L5 ZGRF1 HSPB6 PLPP3 MEST CDK2AP2 CRTAM CD68
PMP22 SYT10 LCTL SNRPG FIGN SAP130 ZNF235 EP400 POU3F1 KLF3 RDH5 ZNF107 TSPAN18 RAMP2 SLC35A1 BLOC1S1 SULT1A2 NTSR2 CDR1 CEP76 KIF24 PCGF6 NEFM NPAS2 SEC11C
FSBP SPA17 PRRC2C SCAPER DYNLL1 HES3 SS18L2 IGSF9B SLC22A8 POU5F1 CCDC74A TMEM258 LSM1 SPATA33 PPFIA2 PARP2 PHF14 PAM SLC8A1 HERPUD2 COX7C NUP214 TMEM35B ANKEF1 USH1G
WHAMM AOC3 OTOS PAX5 NUDT21 POLR1G RHOBTB1 SPATA9 EIF3K GJA1 ACADM MT-ND2 RORB MRPL34 NDST2 EIF4EBP1 GDE1 ABHD14A BARHL2 FXYD2 PALMD CDK12 CCL27 GPS2 OLFML2A
OSCAR BOD1L1 DZANK1 SMTN SLC35G2 IL16 UXS1 LYSMD2 PFDN5 PSG8 GADD45GIP1 GJB6 ERBIN BPTF NRN1L TMPRSS11D DUSP4 COL8A1 ARL10 SPAG17 ZSCAN10 NDUFAF4 SNAI2 WFIKKN2 PGLYRP1
ACVR1B MLIP CREB3L1 TMEM254 PMS1 H2BC10 DARS1 APOA1 TMEM158 MIX23 DEXI MOAP1 ZNF708 GRP IGF2BP3 STAP2 CFAP144P1 TPGS1 CAMK2N2 CAT CD74 TTN SLC26A1 APBB2 ITGBL1
NR2F1 ALMS1 ZNF729 DCTPP1 NDUFAF6 FKBP9 ATP5IF1 VCAN WDFY1 COX5B FBXL19 ASTE1 ZNF804B SNRPGP15 PAPOLB FA2H ENTR1 NEDD8 COX6A1 IL11RA EPHA6 CATSPERE PDGFA CENPV NPAS3
LAMP2 ALKBH7 LAMTOR3 SAP18 KCTD14 APOC1 F2RL2 SIGLEC24P PF4V1 ALK ANKRD34B MOG CST3 GABBR2 TYMS PXK LY6G6D GRN PDS5A RAD50 TRPV4 KAT2B PPP1R1A SWT1 MTHFS
NR4A2 HMGB1 MS4A4A H1-4 GNAT1 GABRD HLX BDKRB2 CENPU LYZ CLEC18B GSTM1 SGCD VIP PLCB1 ZC3H6 BTBD16 CNTN6 NEUROD2 SPATA7 FAM50A CRELD2 KMT2C IDUA DCXR
PDE3A PHYKPL RTL8C HBA2 THEM4 OCSTAMP PPBP SEPTIN1 CAMK4 NFIA POU4F1 PRPF40A CCDC74B POM121 PPP3R2 PITPNB PSG7 BMP2K RPL13 ZNF182 OR10H2 ZFP14 ZDBF2 LRRC8C CPB1
RTN4R NDUFB7 ARHGEF33 R3HDM2 H2BC21 SORBS2 PTCHD1 ARL8B RGS19 SELENOV KLHL28 PF4 CCNK PCP2 WFIKKN1 TCF7 ZNF511 TRPM1 ZNHIT1 KLHL17 RPRD2 CIAO2B PYY3 FGFR4 CSF3R
NAT8B CFAP300 OGN KLF5 PTGES3 MRPL53 OSMR LIN7A PTGDS VSIG8 MAMDC4 KMT5A MT-ATP8 SYN1 RPL38 NEB CIBAR2 ATAD2B MDGA2
